Osteoblast Osteocyte Vitamin D3 GSE54783 1
Mus musculus, Enrichr library RNAseq Automatic GEO Signatures Mouse

Study: GSE54783
Set type: genes differentially expressed between conditions of a GEO RNA-seq study

Up-regulated or higher (250):
Tbrg4, Rmp24, Snapc2, Ssr2, Mapk3, Mrpl37, Pde6d, Aip, Fis1, Pcbp4, Ap2s1, Pex3, Gm2810, Ddx18, Rogdi, Copz1, Sh3gl1, C1qbp, Ndufb2, Lypla2, Nop56, Ppme1, Lysmd2, Pdcd5, Emc3,
Zfas1, Gtf2h4, Cisd1, Dbi, Adrm1b, Lamtor4, Rpl23a, Rpl38-ps2, Banf1, Slc2a8, Lsm12, Polr2f, Atrip, Prr13, Pdcl3, Ube2v1, Zmat5, Rps27a-ps2, Rnd2, Fastk, Hpcal1, Snx3, Gm12901, Nat10, Gna12,
Zcchc10, Aup1, Ecm1, C5ar2, Chmp4b, Tnfsf12, Snrpb, Cep44, Tmsb10, Med28, Hmg20b, Anxa11, Gsk3a, Mrpl36, Snrpert, Anapc11, Mus81, Gm21972, Tmbim6, Ktn1, Tmprss11a, Ift46, Ube2a, Nob1, Ncln,
Plekhj1, Ubxn11, Atp5f1d, Taf1c, Ctdsp1, Tpt1-ps3, 2410002F23Rik, Babam1, Lrp10, Sgta, Selenow, Mzt2, Coxfa4, Sirt2, Uqcrc1, Irak1, Gm7335, Rps6, Rnasek, Cuta, Gm21970, Arl6ip5, Exoc7, 2310033P09Rik, Lars2,
Uqcr10, AC149090.1, Gm15427, Chmp1b, Gm6063, Tomm6, Timp2, Elp5, Tada3, Elob, Tssc4, Rhbdf2, Gm10288, Flot2, Ccdc59, Psmg3, Josd2, Rpl37a, Tonsl, Ppp1r11, Anapc7, Gm21988, Ube2m, Romo1, Strn4,
Cmc1, Ywhae, Ubl5, Vps52, Atf6b, Bbof1, Ypel3, Mcrip1, Nelfa, Med30, Nelfe, Rtl8a, Mad2l2, Sla2, Ccl27a, Ndufaf3, Rnf167, Gstp1, Smim3, STRA13, Gm9761, Agpat1, Mrpl10, Zfp101, Ubl7,
Gemin7, E2f4, Rab35, Fdx1, Ergic3, Hsf4, Dnase2a, Sh3glb2, Psmc4, Ubac2, Gm18588, Gm10175, Gm7781, Gm14519, Gm7666, Cdk5, C1qtnf6, Timm13, Rpl5, Rad23a, Gm6829, Dhcr7, Ndufb3, Gm14584, Edc3,
Gcc2, Mrpl4, Tor1a, Fibp, Cdkn1a, Bop1, Chmp2a, Rpl10-ps1, Tbc1d7, D8Ertd738e, Tsc1, Gm14648, Rpl6, Rbm42, Hoxc10, Ddx39b, Gnai2, Fbxl6, Gm8355, Mpv17l2, Dlgap4, Rras, Oaz1, Gm17728, Gm8186,
Atp6v0c, Pld3, Denr, Arhgdia, Ankrd13a, Chmp2b, Mix23, Gm6180, Tctn1, Slc25a22, Nmt1, Ndufa2, Mrpl42, Ist1, Tmem192, Sh3bgrl3, Gm10401, Tle5, Bscl2, Raly, Mknk2, Arf5, Akr1a1, Ndufc1, Elovl1,
Cox6a1, Ddt, Thap7, Uqcrq, Mgat1, Aspscr1, Crip2, Gm12481, Mtrnr2l7, Rnf187, Tnfrsf1a, Dcakd, Ppox, Eif4ebp2, Tmem222, Scamp3, Aldh2, Ndufab1, Enkd1, Man2b2, Mlf2, Ndufaf8, Tmem38b, Gm3436, Med29

Down-regulated or lower (250):
2610005L07Rik, Aasdhppt, Aatf, Abcd3, AC182748.3, Acp1, Agfg1, Ak5, Ap3b1, Apool, Asph, Ate1, Atp5mj, Bcl2, Bin2, Bmp4, Bmp7, Brd1, Cacna2d4, Camsap1, Camsap2, Capza1, Capza1-ps1, Carnmt1, Ccny,
Cebpz, Cecr2, Cept1, Cers5, Chrnd, Copg1, Cpeb3, Cpeb4, Creb1, Creb5, Csgalnact2, Csk, Ctnnb1, Dcaf13, Ddx3x, Dennd6a, Dnajc14, Dpp8, Dzip1l, Ecsit, Eif4e2, Ensa, Exoc4, Fbxo4, Fbxo45,
Fbxw5, Fig4, Fut8, Fyco1, Gabpb2, Gabrg3, Galnt2, Gapvd1, Gcnt1, Gfm1, Gm10259, Gm10295, Gm10557, GM10715, GM10717, GM10718, GM10719, GM10721, GM10722, GM10800, GM10801, GM11168, Gm11585, Gm13493, Gm13835,
Gm13991, Gm15068, Gm15069, Gm15258, Gm15387, Gm16042, GM21738, Gm2174, Gm2423, Gm28044, Gm28778, Gm38317, Gm4149, Gm5586, Gm5805, Gm5931, Gm7206, Gm8203, Gm8797, Gm9762, Gm9938, Gprasp3, Grid2, Gstm6, Gtf2e2,
H2ac22, Harbi1, Hbs1l, Hikeshi, Hnrnpul1, Hps5, Ildr2, Ilkap, Ints8, Itpr3, Kalrn, Katna1, Kctd1, Klf4, Klhdc1, Lamtor3, Las1l, Lca5, Lca5l, Leo1, Lin7c, Lrp5, Lypla1, Man1a2, Man1b1,
Mettl8, Mib1, Mobp, Mprip, Mrpl23, Mrpl3, Mrpl50, Mrps16, mt-Nd3, Mta2, Mtmr6, Muc16, Myo9b, Naa30, Ndufa5, Ndufb4c, Ndufs2, Nme7, Nr1d2, Nr3c1, Nrxn1, Nsun4, Nucks1, Nudcd2, Numa1,
Nup50, Nutf2-ps1, Odf2, Oscp1, Otud1, Otud5, Parg, Pdcd5-ps, Pdpr, Pggt1b, Pid1, Pigg, Pigk, Pja2, Plpp2, Polr1b, Polr2k, Pp2d1, Ppil4, Ppp2ca, Pramel12, Prdx1, Psma5, Psmd10, Psmg4,
Ptk7, Ptpn11, Rab3gap1, Rab9b, Rdx, Rpl15-ps2, Rpl34-ps1, Rpl36a-ps2, Rpl9-ps7, Rps12l1, Rps19-ps3, Rps27rt, Rps6-ps4, Rrn3, Saa4, Samm50, Sap18, Sap18b, Sbf1, Sdhd, Sec11a, Sfxn2, Sh3glb1, Slamf7, Slc35e2,
Slc35g1, Slc72a1, Slu7, Smo, Smurf2, Smyd3, Snap29, Snx10, Snx4, Sox1, Sp3, Spen, Spr, St3gal4, Steep1, Strn, Supt6, Supt7l, Syap1, Taf1, Tbcd, Tfap2b, Tm9sf1, Tmem11, Tmem144,
Tmem183a, Tmem65, Tmx4, Trak1, Trmt112-ps2, Trnau1ap, Tsen2, Tti2, Ube2d2a, Ufd1, Uncx, Upf1, Usp9x, Vcp, Vcpip1, Vkorc1l1, Wbp1, Wdr11, Wdr7, Xrn2, Yes1, Zbtb18, Zfand2a, Zfp1001, Zfp715
